Set: PLEKHF2
Species: Homo sapiens
Database: Harmonizome dataset CM4AI KOLF21J CRISPRi Gene Perturbation Atlas
Description: pleckstrin homology domain containing, family F (with FYVE domain) member 2.  (NCBI Entrez Gene Database, 79666)
Set type: gene perturbation
Association: gene-gene perturbation associations by differential expression of gene A following perturbation of gene B
Measurement: gene expression by RNA-seq

Increased expression (278):
C19orf73, FGL2, DCAF4L1, PCDHB6, WNT3A, DGAT2L6, OR2B6, TBX15, SH2D6, TMEM100, TKTL1, UCP1, MTTP, MAGEA4, BTC, CD209, ELF4, NR1H4, SLC5A9, SLC5A8, SLC26A3, NPPC, SLC46A2, FAM24B, ENTHD1,
BSND, PLIN4, CYP2E1, BMP8A, ASB12, CORO6, BMP2, SLC39A12, CPLX1, HLA-DPA1, KLLN, HMX1, AIPL1, CHRNB4, GPAT2, SPAG6, SLC10A6, LRRC61, WNT8B, LGR5, FNDC7, TAL2, ALPK2, ASMT, CXCL2,
POSTN, BHLHE40, DRP2, PCDH8, NLRP10, GLRA3, PARP10, EMCN, SPATA31G1, FMO2, GSG1L, SLC2A9, ABCC11, TMPRSS3, TFF3, IGSF23, PROC, TMEM40, TSPAN1, SPATA22, GPR37L1, SRGN, SIM1, ANGPTL8, SPMIP10,
DRC10, TMEM278, B4GAT1-DT, CFAP97D2, MDFIC2, ACP4, H4C2, PCARE, HJV, LORICRIN, DERPC, IMPG2, PXDC1, KCNG2, WNT11, TRIM60, VIT, TUBA3D, MAP1LC3C, COX7A1, DDX47, DDX43, FPR3, GJA5, FAM90A26,
CD79B, ULBP3, TMEM236, ASIC4, ZAR1L, OR10AG1, DDTL, STARD8, VCX3B, RBM44, MTMR11, MS4A13, S100P, NPFF, TBX5, PLEKHG7, TMEM221, SSUH2, KCNS1, CYP2A6, CDHR5, PRM1, HMGCS2, FBP2, TREH,
CDH18, CDH10, ALDH3B1, SERPINA5, KCNN4, DHH, THTPA, MAMLD1, NPIPB15, GP1BA, BAIAP3, EBF1, KCNK7, RSAD2, GRIN1, LRTM2, TCEANC, EFCAB9, GSTT2B, MAMDC4, RSPH10B2, PDZRN4, SFRP4, LYPD5, TCAP,
FLRT3, KCTD16, C19orf18, NAT1, RASA4, MEIS1, TTC24, ZNF835, GOLGA8H, CAMKK1, ITGAM, HIGD2B, TP63, MLIP, TEX11, ZNF596, SPATA9, LRRC15, HLA-DOB, CTXN2, VSTM1, RASL11A, ANKRD53, SCNN1B, PLD6,
PDCD1LG2, CHST5, ADIRF, PRAM1, CHRM4, FAM25A, NATD1, IFITM10, MSANTD1, SDSL, NYX, FRMPD1, ADRA1A, ST18, HHIPL2, A1CF, PARP15, TMIGD3, SHISA3, NKPD1, NGB, C17orf107, KRT15, DIABLO, DBH,
CIDEA, KPNA7, CLNK, PRCD, NDST3, PINLYP, FAM124B, LTBP3, FH, FSAF1, KCNK10, SFR1, C12orf42, PTGR3, NUDT19, SLC4A3, SPDYE10, IL11RA, ZNF214, ATP2B2, VILL, CACNA1G, SLC22A5, ARHGAP35, HNRNPC,
PLD2, EIF4EBP3, NDNF, CACUL1, DHX35, FANK1, TRMT1L, SH3YL1, CA5B, SNRPB2, H4C4, PCGF5, PIAS2, FGF19, ANKRD17, INO80B, FHIT, GPR12, FLT3LG, BEGAIN, SLC39A8, AMT, PPARGC1A, BRCA2, SMIM10L1,
LHX6, CHP2, MUC6, IFT81, HTR7, CAPN7, MAGED2, MSS51, ALG9, PC, NUP54, CFAP161, CCDC141, GEMIN7, TMEM184B, EHD4, ZBTB34, GRK4, MIGA1, MICOS13, MRPL3, UNC13A, MLLT3, TOP2A, EPM2A,
FADS3, RPS6KB1, SGTA

Decreased expression (146):
CCDC163, KCNRG, MOGAT1, KLHL24, NT5E, DAAM2, ZNF804B, ARID5A, MYOZ1, MST1R, PRAP1, C5AR1, RUFY4, CYP46A1, MPZL2, ACE, ZHX1, COL28A1, LBP, NFAM1, SLC25A48, CRACDL, CARMIL3, MARCHF10, NSG2,
SEPTIN5, ZNF222, LEAP2, SLC1A2, PRDM6, AXDND1, TMEM229B, CES3, MEP1B, GPR3, PCDHB4, PKP3, PZP, EDN1, LOC728743, FCER1G, SCN1B, TRIM3, OSCAR, HTR1D, CPXM1, ADCY10, PLAC8, LYPD1, MXRA5,
GRIN3A, IL15, SEZ6L, IL11, DCLK3, ZNF185, PTCD1, RGS3, PMFBP1, AGBL2, ACSL1, PNMA2, USH1C, PITPNC1, SCN1A, TMEM145, MOSPD3, LDLRAD4, ELF3, MATN2, C6orf47, GPRIN1, SEPHS1, ZNF550, SLC13A4,
ATOX1, RBM25, KIF3B, BCL9L, DCAF12, HERC4, FAM184A, TJP2, ZNF785, TIMP4, LAMB2, NUBP2, SELENOV, CLK4, ATAD1, GINS2, RPS4X, DIPK2A, RAB27A, CENPT, TSPEAR, ZNF784, LIPE, PLCE1, MARCHF4,
AP4E1, SYTL1, GYPC, CAV1, FAM131B, WDR18, ELP2, RBCK1, CERT1, MEA1, ZFP41, MATN1, QSOX2, NDUFA8, PITHD1, MAP2K1, SGMS1, ZNF501, ZNF280B, MAPK6, CA13, ZNRF2, VWA1, ADAMTSL3, C9orf153,
GTF2H2, ARMC3, TECR, CNTNAP3, CC2D2A, RPL9, EXOSC1, ZNF852, NIPSNAP2, SSTR2, USP15, ENTPD4, UBE2D3, NPRL3, GMDS, ACSF2, TSC22D1, CACNA1A, PLEKHA3, FGFRL1, RNF113A
